Organism: Homo sapiens
Source: Enrichr library L1000 Kinase and GPCR Perturbations
Set type: genes differentially expressed after knockdown, knockout, mutation or overexpression of the named gene
Resource: https://clue.io/

Up-regulated or higher (300):
ABCG4, ACOXL, ACSBG1, ACTG1, ACTR2, ADAM11, ADAM22, ADTRP, AGTR2, AIRE, ALDH1L1, ALDH2, ALPL, ALX4, ANKH, APOL5, ARAP3, ARFGEF1, ARHGDIG, ARHGEF15, ARHGEF38, ARNT, ARSD, ASB4, ASF1A,
ASIC3, BAG5, BAZ2A, BMP3, BNIP2, BRAF, BTRC, C10orf95, C5AR2, CACNA2D2, CADM3, CASP2, CBLB, CBX4, CC2D1A, CCKAR, CCN3, CCR4, CD40, CDKAL1, CDKN1A, CDON, CEACAM1, CETN1, CFLAR,
CHD2, CHRNA1, CIAO3, CIB2, CNGA1, CNGB1, CNNM2, COL4A3, COQ8A, COQ8B, CPA4, CREB5, CTAGE11P, CTRL, CXCL6, CYBC1, CYP1A2, CYP39A1, CYSLTR1, DAB2, DAGLA, DALRD3, DCAKD, DDIT4, DDR1,
DLEC1, DNAAF2, DYRK1B, DYRK3, EAPP, ECM2, EDIL3, ELMO3, EPB41L4A-DT, ESRP1, ETNK1, ETV3, EZH1, FAAH, FAF2, FAM124B, FAM215A, FASTK, FBXL18, FBXW4P1, FOXD3, FOXJ2, FOXO3, FRY, FSHR,
GALNT8, GJB4, GNG3, GPNMB, GPRC5D, GRIK3, GSTCD, GSTZ1, GZMM, H1-1, H2BC7, H4C6, HCG9, HDAC6, HES2, HESX1, HTR4, HTR7P1, HYAL1, IGKV1D-8, IL25, INCENP, INTS1, IP6K2, KCNA1,
KCNC1, KCNK12, KIAA1654, KIF1A, KNL1, KRT19P2, KRTAP4-7, KRTAP5-9, L3MBTL1, LAMA4, LHX3, LILRA5, LILRB1, LINC00115, LINC00312, LOC729164, LONRF3, LPCAT1, LRIT1, LZTS1, MAGEB3, MAMLD1, MAP2K7, MAPK9, MC5R,
MFSD6, MGRN1, MIP, MIR622, MLXIP, MORF4L1, MPIG6B, MPP2, MSC, MSRB1, MTF2, MYO1A, MYT1, N4BP2L2-IT2, NBR1, NCOA3, NDST1, NEURL1, NEUROD2, NFKB1, NFKBIL1, NOCT, NOD1, NOS1AP, NPAS2,
NPIPB3, NPY4R, OAS1, OGT, OR2J3, OR7C2, OSBP2, P4HB, PCDHA10, PCK2, PDE4C, PDGFA, PHLDB1, PIP5K1C, PLA2R1, PLXNB3, POLR3B, POU3F3, PPARD, PPCDC, PPIL2, PPOX, PQBP1, PREX2, PRRG3,
PRX, PSKH1, PSORS1C1, PTPRN2, PTPRS, QTGAL, RAB40C, RAI14, RBBP5, RBM26, RBM4, RBP3, RFX1, RHEB, RIPK2, ROBO4, RPL13P5, RPL17, RPL18, RPL27A, RPL29, RPLP2, RPS27A, RRN3P1, RUFY3,
RYR2, SBF1, SCAND2P, SCN1A, SDK2, SIPA1L1, SIRPA, SKA1, SLC18A1, SLC2A4, SLC6A7, SLC7A4, SLC8B1, SLCO5A1, SMO, SMR3A, SP110, SPDEF, SPINT1, SPP1, SPTBN1, SPTBN2, SRGAP3, SRPK3, SSTR3,
STAM2, STARD3, SV2B, SYNGR3, SYNRG, SYT12, TAF6L, TAF9, TAL1, TARS2, TAS2R7, TAS2R9, TBC1D17, TBC1D8B, TBX2, TGM2, THRB, TMEM80, TMEM8B, TNKS2, TNNI2, TNNI3K, TPSG1, TRIM52, TUB,
UBQLN4, UNC5C, VPS35L, WARS1, WDR48, WIZ, XCR1, ZBED4, ZDHHC14, ZDHHC3, ZKSCAN1, ZNF155, ZNF157, ZNF214, ZNF235, ZNF282, ZNF446, ZNF480, ZNF549, ZNF589, ZNF665, ZNF749, ZNF84, ZSCAN18, ZSCAN5A

Down-regulated or lower (300):
AAK1, ABHD10, ACAT2, ACOX3, ACTR3, ADAM3A, ADAMTSL2, ADGRD2, ADH5, ADK, ALDH9A1, ALKBH4, ANKLE2, ANXA2P1, AP1S2, API5, ARMC8, ARPP19, ARRB1, ATAD2B, ATF7, ATP6V0A2, ATP6V1D, AVP, BAD,
BIN1, BLVRA, BPESC1, BRSK2, C12orf43, C13ORF41, C19orf73, C2orf72, CACNA2D1, CACNG1, CCDC70, CCL11, CCNB2, CCNF, CD320, CDC25C, CDK7, CDK8, CENPM, CEP76, CHUK, CIAO2B, CLOCK, CPN2, CRADD,
CRY1, CRYBB2P1, CT62, CUL2, CUTC, CYB561D2, DAD1, DAG1, DBR1, DDX28, DDX54, DHRS7, DNM2, DNMT1, DONSON, DOP1A, DTWD1, DUSP14, DYNC1LI1, ECD, ELAVL2, EMC6, EMILIN1, EMSY, ENOPH1,
EPB41L4B, EPN2, ERCC1, EXOG, EXOSC1, EXTL3, EZH2, FBXL8, FBXW10B, FETUB, FGF23, FNBP1, FNBP1L, FUZ, FYCO1, GARNL3, GEMIN2, GINS2, GNAS, GNGT1, GNMT, GORASP1, GPATCH4, GPR85, GRM1,
GRM6, GSG1, GYS2, H2AC15, H2BC13, HMG20B, HPRT1, HPS1, ICAM1, IFNA10, IGFBP4, IHH, INSRR, ITGAE, JMJD6, JMJD7, KCNAB2, KCNH6, KEAP1, KIF20A, KIF2C, KIF5B, KIR3DS1, KLHDC10, KLHL23,
KLK15, LBR, LDHB, LGALS9, LHX5, LOC100093698, LOC100127886, LOC100507164, LRP5, LRRC2, MAPKAPK3, MBD5, MC3R, MCAT, MCMBP, MDFI, MED28, MGC2889, MLH1, MLX, MMP14, MPHOSPH9, MRE11, MRPL19, MRPL46,
MRPS14, MRPS16, MRPS2, MRPS31, MRTO4, MSH3, MTERF3, MTPAP, MYBBP1A, NDUFAF5, NEK3, NEK4, NELFCD, NME3, NMI, NOL10, NOL6, NOP56, NPHS1, NR2E3, NR2F6, NSD1, NT5DC3, NUP54, NUP85,
OR1A1, OR2J2, P3H1, PAK2, PBOV1, PCDHGA3, PCSK6, PDE6C, PDK3, PDSS1, PFDN1, PHACTR4, PHKA1, PIK3C3, PIN1, PIN4, POLR2L, PPM1G, PPP1R12B, PPP3CB, PRDM5, PRIM1, PRKCI, PRNP, PRPS1L1,
PRR3, PSMD13, PTPN21, PURG, RAB40A, RABGAP1, RAD51B, RALGAPB, RASA3, RECQL5, REXO4, RFC1, RFC2, RIF1, RNASEH2B, ROCK2, RPF1, RPL13A, RPL21, RPL9, RPLP0, RPLP1, RPS15A, RPS19, RPS24,
RPS27, RPS3, RPS5, RPS7, RPSA, RPUSD2, RTCB, RWDD2B, SACM1L, SCML2, SEC13, SEM1, SERPINI2, SH3YL1, SKIC3, SLC22A11, SLC35B1, SLC38A12, SLC39A1, SLC5A7, SLITRK2, SNAPC2, SNRPB, SOX14, SOX30,
SPTBN4, STAG1, STEEP1, STK39, SULT1C2, SUPT16H, SYCP1, SYNGR1, TAF2, TAF5, TAS2R13, TBC1D10B, TBC1D2B, TGFB1, THADA, THOP1, TIMELESS, TIMM13, TINF2, TIPARP, TLK2, TMEM156, TMEM209, TMEM50B, TNFRSF10B,
TOP3A, TRAM2, TRGV5, TROAP, TRRAP, UBE3A, UBE3B, UBE3C, UNC13B, UPF3A, UPK1A, USP8, UTP20, VPS33A, WAC, XPO1, XPO4, ZFP2, ZFTRAF1, ZIC4, ZNF280B, ZNF324B, ZNF415, ZNF675, ZSCAN32

Set: TAAR6 knockdown 96h PC3
